# GP1BB

Organism: Homo sapiens
Source: Harmonizome dataset LINCS L1000 CMAP CRISPR Knockout Consensus Signatures
Set type: gene perturbation
Association: gene-gene associations by differential expression of gene A following perturbation of gene B
Measurement: gene expression by L1000 assay

glycoprotein Ib (platelet), beta polypeptide. Platelet glycoprotein Ib (GPIb) is a heterodimeric transmembrane protein consisting of a disulfide-linked 140 kD alpha chain and 22 kD beta chain. It is part of the GPIb-V-IX system that constitutes the receptor for von Willebrand factor (VWF), and mediates platelet adhesion in the arterial circulation. GPIb alpha chain provides the VWF binding site, and GPIb beta contributes to surface expression of the receptor and participates in transmembrane signaling through phosphorylation of its intracellular domain. Mutations in the GPIb beta subunit have been associated with Bernard-Soulier syndrome, velocardiofacial syndrome and giant platelet disorder. The 206 amino acid precursor of GPIb beta is synthesized from a 1.0 kb mRNA expressed in plateletes and megakaryocytes. A 411 amino acid protein arising from a longer, unspliced transcript in endothelial cells has been described; however, the authenticity of this product has been questioned. Yet another less abundant GPIb beta mRNA species of 3.5 kb, expressed in nonhematopoietic tissues such as endothelium, brain and heart, was shown to result from inefficient usage of a non-consensus polyA signal in the neighboring upstream gene (SEPT5, septin 5). In the absence of polyadenylation from its own imperfect site, the SEPT5 gene produces read-through transcripts that use the consensus polyA signal of this gene. [provided by RefSeq, Dec 2010] (NCBI Entrez Gene Database, 2812)

Increased expression (250):
FABP4, RTN2, ACSL1, G0S2, ADIPOQ, PPL, CILP, CXCL14, CRYAB, PLIN1, PLAAT3, RGS5, TFPI2, SLC43A3, MKNK2, ADH1B, PPP1R1A, GPX3, IGF1, GNAS, ABCA8, TPBG, PTK2, THBS4, PDGFRL,
ZBTB16, SFRP4, EEF1A2, CA2, ARMCX3, MGLL, IL6, FRS2, ASPN, GRB14, CCDC86, ADGRF5, MDM2, HSPH1, HSPA1A, RFTN1, FOXO1, NR2F2, CHI3L1, PLA2G2A, MT1E, SLC39A6, NSDHL, DPT, AQP1,
FMO2, TAGLN, ARMCX2, CD74, PFKFB3, GFRA1, RET, XIC, ADIPOR2, TUBA4A, GYS1, CRABP2, RAB21, FHL1, WFDC2, CTSG, ACKR1, OXA1L, TIMP3, CDA, SUPV3L1, MFAP5, BST2, CD93, CFD,
PODXL, CFB, LCP1, IFIT3, TENT5A, PXDN, SERPING1, FABP5, ITIH5, SFRP1, ANXA3, FPGS, PTGIS, INSR, RUNX1, ACAT1, PRKD2, PAK1, ATAD2, NIBAN1, SPTBN1, CLPX, MN1, KIF14, FGF9,
IFIT1, UGCG, SLC12A8, THBD, GALNT14, FASN, ITSN1, STC1, STAM, LMO2, HSPB8, ENO3, SLIT2, IRAK1, KRT14, ADCY1, GAB2, MFAP4, TCL1A, FBXW7, HSPA6, SCD, AMOTL2, SLC19A2, LRIG1,
ZNF281, HLX, MGRN1, SORBS1, H2BC12, MX1, ARHGEF7, GAS1, CYP1A1, KLHL41, RGL1, MECOM, MAFG, ACACB, AFF1, FZD4, COMP, SHMT1, FZD7, F13A1, TNNC1, HSPA14, CCT2, TNS1, CAB39,
SIX1, ESR1, RPP38, DCP1A, AKR1C2, RFC5, HEATR1, LAT2, PDHA1, IDI1, NUAK1, SLC29A1, UPF2, ADCY9, TTC39A, KLK10, CDC40, GPRC5A, HERC5, MET, SCGB2A2, KLK11, ANGPTL2, CCND2, MEF2C,
CCNB1, ATP6AP1, CDV3, CD36, ECHDC3, LSM5, BCAT2, PRDX2, PKD2, NUP58, PUS7, PLK1, CKM, FAM110B, HSPA4L, NPC1, MBL2, MECP2, MYH11, DNAJC3, DPP8, GLA, DEFB1, VPREB1, CASP2,
COL14A1, PDE2A, PDGFD, MRPS2, TNNI2, AKAP8, BCAT1, RARRES2, HOXC10, DDX21, NUDT9, CELF1, GTF3A, IFIT2, FXYD1, WASL, WBP4, SERPINB8, PROSER1, SEC16A, MEOX2, DYNLL1, CHD7, FRY, FZD2,
MYL2, YBX3, SASH1, CITED2, OXTR, HSPA9, TACC1, CNTN1, HEG1, MYL11, IGF2BP3, NFIB, OGFOD1, PTGER3, TCN1, ACTB, MXRA5, KLHL21, OASL, PDLIM5, TGFB1, TMOD3, MYO5C, IFI44L, EHD3

Decreased expression (249):
RPS4Y1 DLK1 MAGEA3 ROBO1 AMIGO2 HPGD BIRC2 PRAME ADAM28 CXADR NTS CXCL13 SLC15A2 GPX2 TMSB15A FCGBP CHST2 NEDD9 COL1A2 HNMT WFDC1 PRKACB LYZ NUDT11 NUSAP1
TMEM158 NQO1 TOX3 FXYD3 NLRP2 LGALS2 IKBKE EIF5A RAI14 LCK SERPINI1 SLC4A4 MLF1 CD200 DSP GTPBP8 DCT ATG3 CLEC7A KRT19 F5 MARCKS C1orf115 TMEM14A CXCL9
MARCKSL1 SNAI2 H2AC25 CSTA TOX RNF128 MYBL1 PRKCA CD3E HEY1 FGFR3 BCHE CSRP3 PYGB EPHX2 RGS10 S100A7 LGR5 FABP7 GPM6A GSTA4 PLCB1 FMO5 IGFBP2 ID1
GNG4 HEPH TMEM45A DRC9 LYN FKBP1B PRUNE2 CD3D PLPP3 CD58 VEGFA ITIH2 CD2 SLC35A5 ADGRG6 BAMBI PEG3 CRIP1 BIRC3 LAPTM4B PERP TYRP1 LY75 APOBEC3G RNASET2
DKK1 BNIP3L TCF7 NEBL NDN PTPRN2 GCH1 ENTPD6 COL7A1 SLC16A1 CEP15 PDCD6 HMGN4 OCRL FGG AFP PLOD2 TSPAN8 NREP GGPS1 GUCY2C GRB7 GPR18 FST SLC26A2
TDP2 RNASE6 PON2 FZD5 AKR7A2 SRC CD52 HOPX FERMT1 LEF1 PIP5K1B ALDH5A1 FEZ1 BEX1 TSPO ANXA6 CD69 MMP7 SKIC8 TIA1 FN1 ZSCAN18 PITX3 DKK3 SHC1
CTSB EPCAM CD83 IGSF6 DYNC1I1 ALCAM CORO1C DNAJC12 MAGEA12 S100A10 ITM2C ITK TFEC LGR4 PKIG TIMM9 HSD17B2 APOB RAB32 TMEM106B CYCS TWF1 NDUFB5 KDM5D NSL1
GPM6B CIB2 TGFBI COMMD3 CD2AP OGFOD3 MAP7 ADAMDEC1 FAM162A XCL1 PBLD SERPINB6 NAP1L3 BTBD3 F3 SPOCK2 TSNAX GCAT HCRT QPCT SELENOP NLGN1 PSMF1 ADORA2B CD38
SH3BGRL DIPK1A NDFIP1 ADH5 RHOC VCAM1 KYNU BCL11B UGT2B15 ANGPT1 AHSG PRKAG1 MANSC1 PCNA SHTN1 IL13RA2 MYCL TNC CD96 GDPD5 CDC45 MDK CCL20 ZNF266 OSTM1
FPGT DSTN CXCL3 AKR1B10 VOPP1 CREBL2 TM4SF4 IMPA2 TNFAIP3 GSDMB CEACAM6 DPM3 CP ACTR3 NR2F6 RIN2 SLC5A6 RSAD1 PLCB4 MEIS1 SAC3D1 SH3BP4 IGFBP1 APOH

Link: https://ncbi.nlm.nih.gov/gene/2812
